sirolimus-1207
Homo sapiens, Harmonizome dataset CMAP Signatures of Differentially Expressed Genes for Small Molecules

Set type: small molecule perturbation
Association: gene-small molecule associations by differential expression of gene following small molecule perturbation
Measurement: gene expression by microarray

Increased expression (100):
- MT1H (metallothionein 1H)
- SLC1A7 (solute carrier family 1 member 7)
- AMIGO2 (adhesion molecule with Ig like domain 2)
- NFATC3 (nuclear factor of activated T cells 3)
- CCNG2 (cyclin G2)
- ITFG2 (integrin alpha FG-GAP repeat containing 2)
- KDM6A (lysine demethylase 6A)
- VAC14 (VAC14 component of PIKFYVE complex)
- MAP3K7CL (MAP3K7 C-terminal like)
- SELENOP (selenoprotein P)
- DHODH (dihydroorotate dehydrogenase (quinone))
- VWA1 (von Willebrand factor A domain containing 1)
- PAK1 (p21 (RAC1) activated kinase 1)
- DNAJB12 (DnaJ heat shock protein family (Hsp40) member B12)
- RB1CC1 (RB1 inducible coiled-coil 1)
- EGF (epidermal growth factor)
- ZNF76 (zinc finger protein 76)
- EIF1AY (eukaryotic translation initiation factor 1A Y-linked)
- PIM1 (Pim-1 proto-oncogene, serine/threonine kinase)
- TLE4 (TLE family member 4, transcriptional corepressor)
- ABCB9 (ATP binding cassette subfamily B member 9)
- CACNB3 (calcium voltage-gated channel auxiliary subunit beta 3)
- ZFP30 (ZFP30 zinc finger protein)
- SPINK1 (serine peptidase inhibitor Kazal type 1)
- CCPG1 (cell cycle progression 1)
- TNFSF15 (TNF superfamily member 15)
- SMG5 (SMG5 nonsense mediated mRNA decay factor)
- EMSY (EMSY transcriptional repressor, BRCA2 interacting)
- LRRK1 (leucine rich repeat kinase 1)
- H2BC14 (H2B clustered histone 14)
- RPS9 (ribosomal protein S9)
- RPLP2 (ribosomal protein lateral stalk subunit P2)
- PIGQ (phosphatidylinositol glycan anchor biosynthesis class Q)
- FH (fumarate hydratase)
- SPN (sialophorin)
- PLSCR4 (phospholipid scramblase 4)
- ZBTB7A (zinc finger and BTB domain containing 7A)
- MT1X (metallothionein 1X)
- WDR45 (WD repeat domain 45)
- SENP3 (SUMO specific peptidase 3)
- KRT20 (keratin 20)
- ANXA10 (annexin A10)
- OPCML (opioid binding protein/cell adhesion molecule like)
- ZNF528 (zinc finger protein 528)
- ODAD2 (outer dynein arm docking complex subunit 2)
- AKAP12 (A-kinase anchoring protein 12)
- THRA (thyroid hormone receptor alpha)
- ADK (adenosine kinase)
- UBE3A (ubiquitin protein ligase E3A)
- XRCC6 (X-ray repair cross complementing 6)
- CPS1 (carbamoyl-phosphate synthase 1)
- CLCN6 (Cl-/H+ antiporter 6)
- MCOLN3 (mucolipin TRP cation channel 3)
- RALGPS2 (Ral GEF with PH domain and SH3 binding motif 2)
- TFDP2 (transcription factor Dp-2)
- KLHL24 (kelch like family member 24)
- PPP1R7 (protein phosphatase 1 regulatory subunit 7)
- IL33 (interleukin 33)
- EIF3A (eukaryotic translation initiation factor 3 subunit A)
- IGF1R (insulin like growth factor 1 receptor)
- IDI2-AS1 (IDI2 antisense RNA 1)
- PILRA (paired immunoglobin like type 2 receptor alpha)
- GABARAPL1 (GABA type A receptor associated protein like 1)
- RNF126P1 (ring finger protein 126 pseudogene 1)
- STX16 (syntaxin 16)
- TLE2 (TLE family member 2, transcriptional corepressor)
- CNR2 (cannabinoid receptor 2)
- TSKU (tsukushi, small leucine rich proteoglycan)
- HERC3 (HECT and RLD domain containing E3 ubiquitin protein ligase 3)
- CNGB3 (cyclic nucleotide gated channel subunit beta 3)
- KCNJ15 (potassium inwardly rectifying channel subfamily J member 15)
- TDRKH (tudor and KH domain containing)
- DUSP1 (dual specificity phosphatase 1)
- FGFR1 (fibroblast growth factor receptor 1)
- CCDC186 (coiled-coil domain containing 186)
- CYB561 (cytochrome b561)
- ERAP1 (endoplasmic reticulum aminopeptidase 1)
- GK (glycerol kinase)
- LCK (LCK proto-oncogene, Src family tyrosine kinase)
- ARL14 (ARF like GTPase 14)
- SRD5A1 (steroid 5 alpha-reductase 1)
- LMF2 (lipase maturation factor 2)
- ZBTB10 (zinc finger and BTB domain containing 10)
- CTNS (cystinosin, lysosomal cystine transporter)
- PBXIP1 (PBX homeobox interacting protein 1)
- CCNT2 (cyclin T2)
- CLN5 (CLN5 lysosomal BMP synthase)
- C3AR1 (complement C3a receptor 1)
- BRWD1 (bromodomain and WD repeat domain containing 1)
- B3GALT4 (beta-1,3-galactosyltransferase 4)
- CHMP1B (charged multivesicular body protein 1B)
- NEAT1 (nuclear paraspeckle assembly transcript 1)
- C1RL (complement C1r subcomponent like)
- N4BP2L1 (NEDD4 binding protein 2 like 1)
- CDKN1C (cyclin dependent kinase inhibitor 1C)
- LAG3 (lymphocyte activating 3)
- PRKCI (protein kinase C iota)
- NR4A2 (nuclear receptor subfamily 4 group A member 2)
- ICA1 (islet cell autoantigen 1)
- NNMT (nicotinamide N-methyltransferase)

Decreased expression (99):
ABHD8 ABTB2 ADAMTS3 AEN ANAPC2 ARMC6 BCL9 BDNF BYSL CARD8 CASP7 CCDC86 CENPT CHMP7 CHPF CHST10 CHST7 CLIP4 CNKSR1 CRYBB2P1 DDIT4 DHX57 DTX4 EAF2 EDC4
EFNA3 ERN2 FANCE FARSA GBX2 GDAP2 GFPT2 HOXA2 HYAL3 IL7R KIAA0513 LNPEP LONRF3 MAGEA6 MAGEF1 MAK16 MAP3K2 MAP3K20 MAST3 MON1B MPHOSPH10 MRTO4 MTERF4 MTRF1 MXRA8
NID2 NOC4L NRSN2 NSMF NT5DC3 NXT1 OVGP1 PLEKHA2 POLR1C POLR1E POMT2 PROSER1 PRR3 PTPN13 PTPN9 RARS1 RBM42 RHBDF2 RNF121 RPAP1 RPS6KA4 SCAMP5 SLC12A7 SLC12A8 SLC1A3
SLC25A15 SLC2A8 SLC38A12 SLC5A6 SNTA1 SPRY1 SREBF1 STX5 SULT2B1 TEAD1 TGIF2 TRMU TTLL12 TXLNG TXNL4B UBE2O UTP20 WDR3 YRDC ZDHHC18 ZNF143 ZNF324 ZNF408 ZNF574
